# OXTR

Organism: Homo sapiens
Source: CM4AI KOLF21J CRISPRi Gene Perturbation Atlas, Harmonizome

Up-regulated genes (222):
NCAN, AGAP2, MYL3, CAV1, QRFP, MYADML2, ANKRD60, YME1L1, PRDM12, LRRC56, TNFRSF18, B3GALT2, POTEI, GNAT3, AFF4, SCPPPQ1, CIMIP6, ZNF99, ATP13A5, TEKT2, PADI4, ZMYND10, ITSN2, HIC1, LILRA5,
TCF23, PCDHB8, RNF17, C11orf42, KCNK15, ZNF208, BARX2, BMPR2, WT1, CASS4, RHCG, SLC16A8, MPP4, KLK14, DEFB1, GNLY, LRRC73, LYNX1, TBX5, GALNT15, ZNF648, ATOH8, LRRC36, THEM5, FGG,
SLC35D3, ALDOB, GADD45G, TAL2, ALG12, SRMS, KCTD11, APOF, CYP26A1, SPINK9, ACTL7A, NYX, IL33, KLHL33, TLDC2, CD79A, UBE2L5, KIFC3, SMIM18, COMMD7, ESR1, MS4A4E, RAB7B, AKR1C2, SIRT4,
ISLR, CYP17A1, PCDHGA7, NFAM1, FAM161B, ANKRD20A1, GRIA1, AP5M1, TMEM271, SLC45A1, KAZALD1, LOC122539214, THPO, SMIM35, MYL10, GABRR1, LIX1, F11, LY6K, LRRIQ3, MYEOV, ANXA10, TNFRSF8, PRR33, CLDN14,
TTC27, LIPT2, TOMT, ZNF710, DNASE1L2, NPHS2, GOLGA6B, LCN8, LCNL1, VWA3A, TREH, HES7, IL18R1, NRP1, CXCL1, NPIPA3, TRPC6, SEL1L2, SLC6A12, HOXB3, P2RY13, OR10G3, TREX2, NME5, GCLC,
DUOX2, NKX2-5, SRPRB, IL6, KLK7, H3C4, BDKRB2, GOLGA6C, MGARP, TEX13C, GPRC5A, NR1I3, JAG1, TRAF1, IL22RA1, HLA-DMB, RP9, ADCK5, ATP5MGL, GJA3, CST1, ABCA4, IL1A, PKIG, SLC12A4,
RNF133, CXCR5, SDS, ITGB3, EID1, PITX2, POSTN, HBA2, KCND3, RASAL3, SLC22A8, ABCA9, PASD1, PLAAT2, CCL24, SNX5, C3orf85, ERVV-1, NMUR2, CRYGB, PDK4, EHF, WDR93, BRD8, MMP3,
ZPBP, RFX2, ALOX15, CYLC1, CD28, CD274, MS4A8, GRIA2, FNTB, S100G, GMEB1, SSTR1, NRROS, IRF8, ADGRF5, SAMD11, LGALS12, RSPH6A, CXCL2, KLHL6, C11orf16, PTGER1, KIZ, TBC1D26, SACK1A,
OLFM4, NUPR1, LRRC37A, CCDC87, MAS1, SPI1, SPOCD1, MUC5B, OTUD6A, CALML6, CDH15, PTPRJ, DDT, GCGR, CD5, TRIM10, VSIR, PSPC1, ADAMTSL2, RGPD5, ISL1, LRRC37B
